Organism: Mus musculus
Source: Enrichr library SysMyo Muscle Gene Sets
Set type: genes differentially expressed in disease samples or models against controls
Resource: http://sys-myo.rhcloud.com/

Up-regulated or higher (180):
Cxcr4, Smc4, Lilrb4b, RNASE4SHISA5, Coro1b, Hif1a, Abca1, Tnc, Stat6, S100a11, Mrc1, Pabpc1, Dab2, Serping1, Clic4, Tram1, Hp, Actn1, Rpl3, Gatm, H2-Aa, Gns, Col5a1, Capn2, Ptpn6,
Myog, Col1a2, Sgpl1, Rrad, Sat1, Col3a1, Ppic, Tpm4, C1qa, Itm2c, Atp6v1a, Lsp1, Ncf2, Tuba1a, Folr2, Slc66a3, Man2b1, Postn, Eif1a, Vcam1, Cfp, Coro1c, Ctss, Evi2a, Stab1,
C1qb, Mmp12, Peg3, Ptgr1, Atp5f1c, Anpep, Il10rb, Tubb2a, Tubb5, Cks1b, Apobec1, Mgp, Cfl1, Kdelr3, Spp1, AF251705, Rbp1, Serpinb6a, S100a10, Plekho1, Lyl1, Ctsl, Iqgap1, Adgre1, Gusb,
Ctsb, Serpinf1, Tmed3, Pld3, Ugcg, Cyfip1, Litaf, Irf8, Bgn, Manf, P2rx4, Cd47, Tmem176b, Fstl1, Ifi204, Tnnt2, Anxa2, Wipf1, Cytip, Timp1, Lgmn, Cyba, Tgfbi, LGALS3DAP, Ctsc,
Psat1, Anxa1, Tyrobp, Ccl9, Mob1a, Lyz1, Pros1, Mpeg1, Pltp, Cd48, Runx1, Ctsh, Serp1, Basp1, Pnp, Actr2, Tuba1b, Serpina3n, Col5a2, Anxa4, Rhoc, Fdft1, Csf1r, Sdcbp, H2-D1,
Csrp2, Ctsa, Cd53, Abracl, Pdpn, Laptm5, Anxa5, Ccl6, Ugdh, Actr3, Asah1, Mki67, Tmsb10, Mfap5, S100a6, Apbb1ip, Pclaf, Cxcl14, Mmp3, Marcks, Cd68, Rbm3, H2-Eb1, Maged2, Ctsz,
Rgs2, St8sia4, H2-Ab1, Pdk3, C3, Rasa3, BC005537, Cd74, Atp5if1, Crip1, Ly86, Rbms1, Chrna1, Cd52, Gpr137b, Sirpa, Ccr2, S100a13, Ankrd1, Sh3bgrl, Ifi30, Fbn1, Lat2, Akr1b8, Cpt1a,
FXYD5GLTP, Ptma, Col6a3, Tmsb10b, Tmem176a

Gene set: MGS1 Murine 8wk gastroc and quad mdx v ctl PMID 11823445
Study: PMID:11823445
